Organism: Homo sapiens
Source: Enrichr library LINCS L1000 Chem Pert
Set type: genes differentially expressed after treatment with a drug or compound
Resource: https://clue.io/

Up-regulated or higher (67):
- ABCA4 (ATP binding cassette subfamily A member 4)
- APBA1 (amyloid beta precursor protein binding family A member 1)
- APLNR (apelin receptor)
- ARHGAP19 (Rho GTPase activating protein 19)
- ARHGAP22 (Rho GTPase activating protein 22)
- ARIH1 (ariadne RBR E3 ubiquitin protein ligase 1)
- BMP10 (bone morphogenetic protein 10)
- CDK10 (cyclin dependent kinase 10)
- CEP68 (centrosomal protein 68)
- CEP76 (centrosomal protein 76)
- CHAC1 (ChaC glutathione specific gamma-glutamylcyclotransferase 1)
- CLDN15 (claudin 15)
- CLU (clusterin)
- COPS7B (COP9 signalosome subunit 7B)
- COPS8 (COP9 signalosome subunit 8)
- CORIN (corin, serine peptidase)
- CPD (carboxypeptidase D)
- CYP2E1 (cytochrome P450 family 2 subfamily E member 1)
- CYP4A11 (cytochrome P450 family 4 subfamily A member 11)
- DMWD (DM1 locus, WD repeat containing)
- DNMT1 (DNA methyltransferase 1)
- ECEL1 (endothelin converting enzyme like 1)
- EHBP1 (EH domain binding protein 1)
- ENSA (endosulfine alpha)
- EPOR (erythropoietin receptor)
- ERG (ETS transcription factor ERG)
- FLJ42627 (uncharacterized LOC645644)
- GJD2 (gap junction protein delta 2)
- HACL2 (2-hydroxyacyl-CoA lyase 2)
- HAVCR1 (hepatitis A virus cellular receptor 1)
- HMGA2 (high mobility group AT-hook 2)
- HMOX1 (heme oxygenase 1)
- HUNK (hormonally up-regulated Neu-associated kinase)
- HUS1 (HUS1 checkpoint clamp component)
- ITGA2B (integrin subunit alpha 2b)
- ITGA4 (integrin subunit alpha 4)
- KRT31 (keratin 31)
- LDLRAP1 (low density lipoprotein receptor adaptor protein 1)
- LHCGR (luteinizing hormone/choriogonadotropin receptor)
- LPCAT4 (lysophosphatidylcholine acyltransferase 4)
- MIA2 (MIA SH3 domain ER export factor 2)
- MLEC (malectin)
- NHLRC2 (NHL repeat containing 2)
- NPHP4 (nephrocystin 4)
- NPM1 (nucleophosmin 1)
- NPRL3 (NPR3 like, GATOR1 complex subunit)
- NR3C1 (nuclear receptor subfamily 3 group C member 1)
- NRXN3 (neurexin 3)
- PATJ (PATJ crumbs cell polarity complex component)
- PAX4 (paired box 4)
- PAX8 (paired box 8)
- PHKA1 (phosphorylase kinase regulatory subunit alpha 1)
- PLCE1 (phospholipase C epsilon 1)
- PRAF2 (PRA1 domain family member 2)
- PREPL (prolyl endopeptidase like)
- PRKG1 (protein kinase cGMP-dependent 1)
- RELB (RELB proto-oncogene, NF-kB subunit)
- SCARB1 (scavenger receptor class B member 1)
- SFRP1 (secreted frizzled related protein 1)
- SMC3 (structural maintenance of chromosomes 3)
- SOS2 (SOS Ras/Rho guanine nucleotide exchange factor 2)
- TAF6 (TATA-box binding protein associated factor 6)
- TXNRD1 (thioredoxin reductase 1)
- ULBP1 (UL16 binding protein 1)
- USP15 (ubiquitin specific peptidase 15)
- ZNF821 (zinc finger protein 821)
- ZNF83 (zinc finger protein 83)

Down-regulated or lower (36):
- ABHD5 (abhydrolase domain containing 5, lysophosphatidic acid acyltransferase)
- ADA (adenosine deaminase)
- AIMP2 (aminoacyl tRNA synthetase complex interacting multifunctional protein 2)
- AIRIM (AFG2 interacting ribosome maturation factor)
- AKR1C1 (aldo-keto reductase family 1 member C1)
- ARFRP1 (ARF related protein 1)
- ARL3 (ARF like GTPase 3)
- ARNT (aryl hydrocarbon receptor nuclear translocator)
- ASB6 (ankyrin repeat and SOCS box containing 6)
- ASF1B (anti-silencing function 1B histone chaperone)
- ASMT (acetylserotonin O-methyltransferase)
- BCR (BCR activator of RhoGEF and GTPase)
- CACNG4 (calcium voltage-gated channel auxiliary subunit gamma 4)
- CACNG5 (calcium voltage-gated channel auxiliary subunit gamma 5)
- CADM4 (cell adhesion molecule 4)
- CAPRIN1 (cell cycle associated protein 1)
- CEP135 (centrosomal protein 135)
- CLOCK (clock circadian regulator)
- COPZ2 (coat protein complex I subunit zeta 2)
- CTRB2 (chymotrypsinogen B2)
- EIF2B3 (eukaryotic translation initiation factor 2B subunit gamma)
- ESRRA (estrogen related receptor alpha)
- FAM135A (family with sequence similarity 135 member A)
- GABBR1 (gamma-aminobutyric acid type B receptor subunit 1)
- H2AZ2 (H2A.Z variant histone 2)
- IFT81 (intraflagellar transport 81)
- ITGBL1 (integrin subunit beta like 1)
- MBNL1 (muscleblind like splicing regulator 1)
- MMP2 (matrix metallopeptidase 2)
- NALF2 (NALCN channel auxiliary factor 2)
- NPBWR2 (neuropeptides B and W receptor 2)
- NTRK2 (neurotrophic receptor tyrosine kinase 2)
- PCLAF (PCNA clamp associated factor)
- PNLIPRP2 (pancreatic lipase related protein 2 (gene/pseudogene))
- RARB (retinoic acid receptor beta)
- SNHG20 (small nucleolar RNA host gene 20)

Set: CPC005 A375 6H-ro 90-7501-10.0
